# CPC003 HA1E 24H-malonoben-10.0

Organism: Homo sapiens
Source: Enrichr library LINCS L1000 Chem Pert
Set type: genes differentially expressed after treatment with a drug or compound
Resource: https://clue.io/

Up-regulated or higher (124):
- ABHD2 (abhydrolase domain containing 2, acylglycerol lipase)
- ABHD4 (abhydrolase domain containing 4, N-acyl phospholipase B)
- ABRAXAS2 (abraxas 2, BRISC complex subunit)
- ADARB2 (adenosine deaminase RNA specific B2 (inactive))
- ADH5 (alcohol dehydrogenase 5 (class III), chi polypeptide)
- ADRA1A (adrenoceptor alpha 1A)
- AGGF1 (angiogenic factor with G-patch and FHA domains 1)
- AKR1C2 (aldo-keto reductase family 1 member C2)
- APEH (acylaminoacyl-peptide hydrolase)
- APOBEC3G (apolipoprotein B mRNA editing enzyme catalytic subunit 3G)
- APOC4 (apolipoprotein C4)
- APOE (apolipoprotein E)
- ARHGAP33 (Rho GTPase activating protein 33)
- ARHGEF15 (Rho guanine nucleotide exchange factor 15)
- ARID5A (AT-rich interaction domain 5A)
- ASGR2 (asialoglycoprotein receptor 2)
- ASPH (aspartate beta-hydroxylase)
- ASRGL1 (asparaginase and isoaspartyl peptidase 1)
- BAZ2A (bromodomain adjacent to zinc finger domain 2A)
- BEX4 (brain expressed X-linked 4)
- BRCA2 (BRCA2 DNA repair associated)
- BTF3P11 (basic transcription factor 3 pseudogene 11)
- BUB1 (BUB1 mitotic checkpoint serine/threonine kinase)
- C2CD5 (C2 calcium dependent domain containing 5)
- C5 (complement C5)
- CADM3 (cell adhesion molecule 3)
- CASP1 (caspase 1)
- CAT (catalase)
- CAV2 (caveolin 2)
- CAV3 (caveolin 3)
- CBFA2T3 (CBFA2/RUNX1 partner transcriptional co-repressor 3)
- CCDC144A (coiled-coil domain containing 144A)
- CCL25 (C-C motif chemokine ligand 25)
- CCT6A (chaperonin containing TCP1 subunit 6A)
- CDH3 (cadherin 3)
- CDHR1 (cadherin related family member 1)
- CDKN1C (cyclin dependent kinase inhibitor 1C)
- CDX1 (caudal type homeobox 1)
- CELSR3 (cadherin EGF LAG seven-pass G-type receptor 3)
- CEP76 (centrosomal protein 76)
- CGGBP1 (CGG triplet repeat binding protein 1)
- CHEK1 (checkpoint kinase 1)
- CHEK2 (checkpoint kinase 2)
- CLOCK (clock circadian regulator)
- COPS7A (COP9 signalosome subunit 7A)
- CORO7 (coronin 7)
- CPD (carboxypeptidase D)
- CPED1 (cadherin like and PC-esterase domain containing 1)
- CSHL1 (chorionic somatomammotropin hormone like 1)
- CTF1 (cardiotrophin 1)
- DCAF10 (DDB1 and CUL4 associated factor 10)
- DDX24 (DEAD-box helicase 24)
- DENND2D (DENN domain containing 2D)
- DNAJB1 (DnaJ heat shock protein family (Hsp40) member B1)
- DNMT3L (DNA methyltransferase 3 like)
- DPT (dermatopontin)
- DSE (dermatan sulfate epimerase)
- DSG1 (desmoglein 1)
- DTL (denticleless E3 ubiquitin protein ligase adapter)
- EID1 (EP300 interacting inhibitor of differentiation 1)
- EN1 (engrailed homeobox 1)
- ENPEP (glutamyl aminopeptidase)
- ERLIN1 (ER lipid raft associated 1)
- ESR2 (estrogen receptor 2)
- EZH1 (enhancer of zeste 1 polycomb repressive complex 2 subunit)
- FBXO9 (F-box protein 9)
- FNDC3B (fibronectin type III domain containing 3B)
- FOXE1 (forkhead box E1)
- FRS3 (fibroblast growth factor receptor substrate 3)
- FUS (FUS DNA/RNA binding protein)
- FZD1 (frizzled class receptor 1)
- GCFC2 (GC-rich sequence DNA-binding factor 2)
- GDI2 (GDP dissociation inhibitor 2)
- GRID2 (glutamate ionotropic receptor delta type subunit 2)
- GRM4 (glutamate metabotropic receptor 4)
- GTSE1 (G2 and S-phase expressed 1)
- GUF1 (GTP binding elongation factor GUF1)
- GYS1 (glycogen synthase 1)
- H2AX (H2A.X variant histone)
- HDGFL3 (HDGF like 3)
- HELLS (helicase, lymphoid specific)
- HELZ (helicase with zinc finger)
- HK1 (hexokinase 1)
- HLA-DQB1 (major histocompatibility complex, class II, DQ beta 1)
- HNRNPDL (heterogeneous nuclear ribonucleoprotein D like)
- HTR3A (5-hydroxytryptamine receptor 3A)
- IGFALS (insulin like growth factor binding protein acid labile subunit)
- IGHM (immunoglobulin heavy constant mu)
- IL16 (interleukin 16)
- ITCH (itchy E3 ubiquitin protein ligase)
- ITGA10 (integrin subunit alpha 10)
- KCNH6 (potassium voltage-gated channel subfamily H member 6)
- KCNMA1 (potassium calcium-activated channel subfamily M alpha 1)
- KIF1B (kinesin family member 1B)
- LILRB3 (leukocyte immunoglobulin like receptor B3)
- MAPRE3 (microtubule associated protein RP/EB family member 3)
- NFKB2 (nuclear factor kappa B subunit 2)
- NPM1 (nucleophosmin 1)
- NR0B1 (nuclear receptor subfamily 0 group B member 1)
- NR0B2 (nuclear receptor subfamily 0 group B member 2)
- OXSR1 (oxidative stress responsive kinase 1)
- PEG3 (paternally expressed 3)
- PHC1 (polyhomeotic homolog 1)
- PKP3 (plakophilin 3)
- PLEKHH3 (pleckstrin homology, MyTH4 and FERM domain containing H3)
- PLS1 (plastin 1)
- POLE2 (DNA polymerase epsilon 2, accessory subunit)
- PRPH (peripherin)
- PSMA7 (proteasome 20S subunit alpha 7)
- RPS6 (ribosomal protein S6)
- RTN3 (reticulon 3)
- SDHAF3 (succinate dehydrogenase complex assembly factor 3)
- SLC27A3 (solute carrier family 27 member 3)
- SMC1A (structural maintenance of chromosomes 1A)
- SNCA (synuclein alpha)
- STAT3 (signal transducer and activator of transcription 3)
- TBC1D1 (TBC1 domain family member 1)
- TCP10L3 (t-complex 10 like 3 (pseudogene))
- TGM3 (transglutaminase 3)
- VAV3 (vav guanine nucleotide exchange factor 3)
- VEGFD (vascular endothelial growth factor D)
- VIPAS39 (VPS33B interacting protein, apical-basolateral polarity regulator, spe-39 homolog)
- VWA7 (von Willebrand factor A domain containing 7)
- WASHC3 (WASH complex subunit 3)

Down-regulated or lower (195):
AAGAB, AASS, ACAA2, ACADL, ACSBG1, ACTR5, ADAM17, ADCK2, ADRB2, ADSL, ADSS2, AGK, AICDA, AKIRIN2-AS1, AKR1A1, AKT1, ALDH3B1, ALPL, ANAPC5, ANGPT2, ANKRD2, ANXA11, AP1M2, AP3D1, APAF1,
APBB2, APC2, API5, APPBP2, ARHGAP35, ARID5B, ARL3, ARL4D, ARMC8, ARMC9, ASAP3, ASB1, ASB8, ASF1A, ASGR1, ASIC2, ATF4, ATF5, ATP2C1, ATP5MJ, ATP6V0E1, ATP8B2, BABAM2, BAG4, BCLAF1,
BEND5, BIN1, BRD4, BTD, C11orf71, C6orf62, CACNB1, CALR, CAPN10, CAPNS1, CAPRIN1, CATSPERG, CAV1, CCDC170, CCDC59, CCDC81, CCHCR1, CCZ1, CD24, CD28, CD36, CD47, CD7, CDC14A, CDC14B,
CDC20, CDC42EP1, CDKN2D, CEBPB, CEP85, CETN2, CHD7, CHD8, CIZ1, COL19A1, COPE, COPS7B, COPS8, COPZ1, COPZ2, COX5A, COX7C, CPA2, CSH1, CTDSP2, CUL5, DAXX, DEPDC5, DKC1, DNAH6,
DNAJC22, DNM1, DRAM1, DRD1, DUSP22, EEF1D, EGFR, EID1, ESRRA, FAM13A, FAM215A, FLAD1, FMO2, FNDC4, FRAT2, FTSJ1, GET1, GFI1B, GGA1, GJB5, GMIP, GPATCH3, GPR137, GRN, GTF2A1,
GTF2E2, GTSE1, HBS1L, HCG4, HCN2, HKDC1, HLF, HLTF, HROB, ID3, ID4, IDH1, IDH2, IDH3G, IFT74, IKBKE, IKZF4, IL6ST, INKA2, ITIH4, KCNJ16, KCTD5, KLK13, LAMB4, LARP1,
LHCGR, LINC01558, LYRM1, MAPKAPK2, MAPKBP1, ME2, MIR9-1HG, MOG, MPP3, N4BP2L2-IT2, NALF2, NR3C1, NUP133, NUS1P3, ODR4, OGFRL1, OXCT1, P4HA2, PIGF, POLG2, POP4, PRCP, PTPN1, PTPRC, PXN,
RECK, REEP4, RGS2, RNH1, SATB1, SLC37A4, SLC5A6, SPAG7, STAMBP, STAT5B, TCERG1, TEAD3, TMED10, TSKU, TSPAN3, TUBB6, TWF2, XBP1, ZC2HC1C, ZNF10
